BW 723C86
Homo sapiens, Enrichr library Proteomics Drug Atlas 2023

Set type: proteins whose abundance changes after treatment with a compound
Resource: https://www.nature.com/articles/s41587-022-01539-0

Up-regulated or higher (144):
RITA1, SAMTOR, E2F1, AHI1, ZNF428, PLCH1, CNTLN, ARL6IP1, COL6A3, CDCA7, DEAF1, RUBCN, ELF4, MED28, SLC39A8, SON, ALPK1, HMGCS1, RARA, AAMDC, CRIPT, PKHD1L1, ZSCAN26, GFOD1, BRK1,
TTC7A, KLHL25, SSU72, MYH3, ADCY9, TOR1AIP2, SLC43A3, LINS1, LSM11, HINT3, HELQ, HOXA9, MRFAP1, MR1, FZD7, FTL, TRIB3, CLIC3, TEDC1, HOXA10, GON7, ZSCAN31, CCNF, FGB, MEGF9,
VHL, TMEM179B, ZNF174, IER3IP1, GRHL1, SLC25A14, SHB, PLPP2, SENP5, FN1, PEX13, ITGAM, ZNF397, KLHL42, MYLK, ANO8, PROSER3, NCOA4, NFATC3, HSD11B2, PMF1, FAR1, MTSS1, PPP1R15A, FGF2,
VAV1, APOB, IFT22, TOPORS, ATP7B, CD63, KDM4D, DYNC2LI1, SPIN4, PSRC1, TSPAN3, ALPK3, TIPE1, PPP1R13B, WHR1, DNA2, TRIM37, ATF6, ZNF430, NECTIN1, ALPP, DNAAF2, SLC6A8, PDP2, FARP2,
CYP1A1, MAP3K9, TIMM8A, PRKRIP1, TLE1, TRAPPC6B, DISP1, ZNF675, LRRC20, KMT2B, H1-0, ZMYND19, TSPYL2, ZNF76, SIKE1, SFI1, BSDC1, ITGB1BP1, CECR2, SLC35F6, IMMP2L, PJA2, ETAA1, PEF1, LGALSL,
ATXN7L2, TENT5A, ZNF724, NR1D2, ATF3, DOP1A, TRPM7, FANCF, SMAD3, FOXM1, GUCD1, SYN2, H4C1, MYT1, WDR90, THAP11, FGFR1OP2, ZNF200, RPL26

Down-regulated or lower (143):
- ABCD4 (ATP binding cassette subfamily D member 4)
- ACVR2A (activin A receptor type 2A)
- ALG12 (ALG12 alpha-1,6-mannosyltransferase)
- AMACR (alpha-methylacyl-CoA racemase)
- AMPD3 (adenosine monophosphate deaminase 3)
- ANKRD46 (ankyrin repeat domain 46)
- AP1S2 (adaptor related protein complex 1 subunit sigma 2)
- APOE (apolipoprotein E)
- AREL1 (apoptosis resistant E3 ubiquitin protein ligase 1)
- ASAH1 (N-acylsphingosine amidohydrolase 1)
- ATP5IF1 (ATP synthase inhibitory factor subunit 1)
- B3GNT3 (UDP-GlcNAc:betaGal beta-1,3-N-acetylglucosaminyltransferase 3)
- CCDC9B (coiled-coil domain containing 9B)
- CCND3 (cyclin D3)
- CCNYL1 (cyclin Y like 1)
- CDKN1B (cyclin dependent kinase inhibitor 1B)
- CETN1 (centrin 1)
- CHST15 (carbohydrate sulfotransferase 15)
- CNIH4 (cornichon family member 4)
- COL14A1 (collagen type XIV alpha 1 chain)
- CPN1 (carboxypeptidase N subunit 1)
- CTH (cystathionine gamma-lyase)
- CTSV (cathepsin V)
- DCBLD1 (discoidin, CUB and LCCL domain containing 1)
- DEF8 (differentially expressed in FDCP 8 homolog)
- DENND3 (DENN domain containing 3)
- DNAJC14 (DnaJ heat shock protein family (Hsp40) member C14)
- DPY19L2 (dpy-19 like 2)
- DXO (decapping exoribonuclease)
- EID2 (EP300 interacting inhibitor of differentiation 2)
- ELAC1 (elaC ribonuclease Z 1)
- ENPP4 (ectonucleotide pyrophosphatase/phosphodiesterase 4)
- ETV6 (ETS variant transcription factor 6)
- F10 (coagulation factor X)
- F13A1 (coagulation factor XIII A chain)
- F5 (coagulation factor V)
- FAM219B (family with sequence similarity 219 member B)
- FANCC (FA complementation group C)
- FAT3 (FAT atypical cadherin 3)
- FGFR4 (fibroblast growth factor receptor 4)
- FHIT (fragile histidine triad diadenosine triphosphatase)
- GBA2 (glucosylceramidase beta 2)
- GGACT (gamma-glutamylamine cyclotransferase)
- GINM1 (glycosylated integral membrane protein 1)
- GMDS (GDP-mannose 4,6-dehydratase)
- HEMK2 (HemK methyltransferase 2, ETF1 glutamine and histone H4 lysine)
- HFM1 (helicase for meiosis 1)
- HMCN1 (hemicentin 1)
- IQCJ-SCHIP1 (IQCJ-SCHIP1 readthrough)
- ISOC2 (isochorismatase domain containing 2)
- JAK3 (Janus kinase 3)
- KCNN4 (potassium calcium-activated channel subfamily N member 4)
- KIAA1210 (KIAA1210)
- KLHL15 (kelch like family member 15)
- KLHL24 (kelch like family member 24)
- LEPROTL1 (leptin receptor overlapping transcript like 1)
- LIME1 (Lck interacting transmembrane adaptor 1)
- LTBP4 (latent transforming growth factor beta binding protein 4)
- LYPD3 (LY6/PLAUR domain containing 3)
- MEAK7 (MTOR associated protein MEAK7)
- MEST (mesoderm specific transcript)
- MFGE8 (milk fat globule EGF and factor V/VIII domain containing)
- MFSD6 (major facilitator superfamily domain containing 6)
- MIIP (migration and invasion inhibitory protein)
- MOCS2 (molybdenum cofactor synthesis 2)
- MON1B (MON1 vesicular trafficking associated B)
- MPDZ (multiple PDZ domain crumbs cell polarity complex component)
- MREG (melanoregulin)
- MSLN (mesothelin)
- MXRA7 (matrix remodeling associated 7)
- MYCBP (MYC binding protein)
- MYH15 (myosin heavy chain 15)
- MYO15B (myosin XVB)
- NAGPA (N-acetylglucosamine-1-phosphodiester alpha-N-acetylglucosaminidase)
- NAT9 (N-acetyltransferase 9)
- NDFIP1 (Nedd4 family interacting protein 1)
- NFKBIE (NFKB inhibitor epsilon)
- NIPSNAP3A (nipsnap homolog 3A)
- OSGIN1 (oxidative stress induced growth inhibitor 1)
- OTUB2 (OTU deubiquitinase, ubiquitin aldehyde binding 2)
- PCMTD2 (protein-L-isoaspartate (D-aspartate) O-methyltransferase domain containing 2)
- PCSK6 (proprotein convertase subtilisin/kexin type 6)
- PFKFB1 (6-phosphofructo-2-kinase/fructose-2,6-biphosphatase 1)
- PGGHG (protein-glucosylgalactosylhydroxylysine glucosidase)
- PIM1 (Pim-1 proto-oncogene, serine/threonine kinase)
- PLIN2 (perilipin 2)
- POFUT3 (protein O-fucosyltransferase 3)
- PPT1 (palmitoyl-protein thioesterase 1)
- PPT2 (palmitoyl-protein thioesterase 2)
- PRDM11 (PR/SET domain 11)
- PRDM2 (PR/SET domain 2)
- PSAP (prosaposin)
- RAB40C (RAB40C, member RAS oncogene family)
- RAET1G (retinoic acid early transcript 1G)
- RBFA (ribosome binding factor A)
- RBMS1 (RNA binding motif single stranded interacting protein 1)
- RCHY1 (ring finger and CHY zinc finger domain containing 1)
- RFNG (RFNG O-fucosylpeptide 3-beta-N-acetylglucosaminyltransferase)
- RHOD (ras homolog family member D)
- RNF113A (ring finger protein 113A)
- RWDD1 (RWD domain containing 1)
- SCRN3 (secernin 3)
- SGMS2 (sphingomyelin synthase 2)
- SH3RF2 (SH3 domain containing ring finger 2)
- SLC12A4 (solute carrier family 12 member 4)
- SLC25A21 (solute carrier family 25 member 21)
- SLC30A3 (solute carrier family 30 member 3)
- SPATA33 (spermatogenesis associated 33)
- SPTBN5 (spectrin beta, non-erythrocytic 5)
- STAB1 (stabilin 1)
- STK17B (serine/threonine kinase 17b)
- STOM (stomatin)
- TACSTD2 (tumor associated calcium signal transducer 2)
- TANGO2 (transport and golgi organization 2 homolog)
- TBC1D25 (TBC1 domain family member 25)
- TDRD6 (tudor domain containing 6)
- TEAD1 (TEA domain transcription factor 1)
- TGFB1I1 (transforming growth factor beta 1 induced transcript 1)
- TIMM9 (translocase of inner mitochondrial membrane 9)
- TIMP1 (TIMP metallopeptidase inhibitor 1)
- TIMP3 (TIMP metallopeptidase inhibitor 3)
- TMED2 (transmembrane p24 trafficking protein 2)
- TMEM231 (transmembrane protein 231)
- TMEM39B (transmembrane protein 39B)
- TMSB10 (thymosin beta 10)
- TMT1A (thiol methyltransferase 1A)
- TNFRSF12A (TNF receptor superfamily member 12A)
- TREX1 (three prime repair exonuclease 1)
- TRPM4 (transient receptor potential cation channel subfamily M member 4)
- UQCRB (ubiquinol-cytochrome c reductase binding protein)
- USP27X (ubiquitin specific peptidase 27 X-linked)
- VEZT (vezatin, adherens junctions transmembrane protein)
- VPS37C (VPS37C subunit of ESCRT-I)
- VTN (vitronectin)
- WWC3 (WWC family member 3)
- ZBTB39 (zinc finger and BTB domain containing 39)
- ZDHHC12 (zDHHC palmitoyltransferase 12)
- ZNF561 (zinc finger protein 561)
- ZNF600 (zinc finger protein 600)
- ZNF608 (zinc finger protein 608)
- ZNF639 (zinc finger protein 639)
- ZNF823 (zinc finger protein 823)
- ZSWIM9 (zinc finger SWIM-type containing 9)
